H2A Licensing Replication Origins GSE134988 1
Homo sapiens, Enrichr library RNAseq Automatic GEO Signatures Human

Study: GSE134988
Set type: genes differentially expressed between conditions of a GEO RNA-seq study

Up-regulated or higher (250):
PARN, FGF12, TK2, TIMM9, HYAL1, ARL8B, VPS29, EPHX4, ARL2BP, TNFAIP3, SPECC1L, CRTC3, RAB1A, PCMT1, IDI1, GARS1, DUSP16, RNF125, PCLAF, CDKN3, SELENOT, CACNG7, EFR3B, ZNF831, C9orf72,
NFIL3, RTRAF, ITPR1, GGCT, TEKTIP1, MORF4L1, ACVR2B, DNAJC9, SNAP25, VTN, CHMP5, NACAD, ARLN, POC1B-GALNT4, NT5C3A, MCTP2, GPN3, MRPS10, HDAC8, HDDC2, USH1C, TCEAL4, RASSF5, ISG15, CDK7,
CKS1B, ASH2L, SRP9, VAMP2, CDC26, MED10, DPM1, MAIP1, INSL4, GNE, SPOCK1, CD55, PIGH, PSCA, GADD45A, CMC2, PSMC1P1, ORMDL1, HOXA7, SERTAD2, CDH5, ADARB2, RBM8A, RCN2, THSD4,
CNTNAP1, CSF2RA, NR4A2, CHAMP1, PFKFB2, STK4, SLC38A2, KLHL13, NGDN, PPP4R1, BDH2, TMEM170A, LOC102724594, CSGALNACT1, OTOG, ZNHIT3, SCCPDH, FAABTP, SLC7A6OS, DUS4L, PIP4K2C, CDKN2AIP, FBXO9, AMD1, PSMA5,
BTF3L4, CASP4, NTSR1, CNBP, PDHB, IFT56, GNG12, REXO2, COPS4, ANO2, H3-3B, FYN, ADAMTSL4, LYPD8, ACOT9, GDA, GATM, PMPCB, TMED2, MITD1, PPP3R1, SELENOF, DNAJC11, L1CAM, DAZAP2,
RP11-298I3.5, UBE2B, CBFB, NIP7, PSMC1, TBC1D5, PLBD2, RSL24D1, CD46, UTP11, ZXDB, PHF20, ILF2, SFT2D2, RBBP4, BTF3, PPP2CA, CREM, OLR1, YWHAQ, RDH14, MRPS22, FSTL1, IAH1, ZNF622,
ANTXR1, RASSF10, CSRP1, NID1, FEZ2, SORBS2, ZNG1C, MAPK4, PLCL2, UHMK1, KRT81, PTGES, TMEM87A, FAM187A, PDPR, AC138969.4, GPRC5A, CYP20A1, PTPRN, EEF1E1, ANXA3, CCDC28A, LGALS3BP, YPEL5, BTRC,
PSMG2, SPINK6, BZW1P2, PSMA2, GATAD1, MAGOH, UNC50, ZNF177, EFCAB14, MRPS21, RPL36AL, PCBD2, SMCO4, MRPS31, EFHD1, SLC16A6, WARS1, PPP2R1B, GKN2, AC145212.2, MRFAP1L1, MCCC2, H2AZ1, ZNF655, DHTKD1,
LSM1, CGA, RPS27A, ATG3, OAS1, DPY30, COX6C, SLC30A7, MED21, TCIM, RTL10, KIFAP3, HMSD, CES3, ALG9, SNRNP27, METTL6, MRPL51, FAAP24, RPL22, MAP2K6, MFAP5, H2AZ2, SH3GL2, HMGN3,
RP11-949J7.8, SH3BGRL, FAM8A1, IFI6, B2M, CRIM1, STAMBPL1, RDH10, NSA2, POLR2K, PTP4A1, SNHG32, GDF1, SNAPC3, SNX24, MRPL13, PDLIM5, PAK1IP1, TANC2, GET1, LRRFIP2, TSN, IFT25, STMN3, ABC14-864958H18.2

Down-regulated or lower (250):
A2M, ABCA1, ABCC3, AC010970.2, ACO2, ACTA2, ADAM15, ADGRL1, AGR2, AHDC1, AKR1C1, AKR1C2, AKR1C3, ALPG, ALYREF, AMIGO3, ANGPTL4, AOPEP, ARC, ARHGAP31, ASMTL, ATAD3B, ATP2B4, B4GALNT4, BAHD1,
BAMBI, BATF3, BCR, BICD2, BICRA, BLVRB, BTBD2, BTG2, C2CD4C, CA9, CACNA1H, CALR, CASP7, CCN1, CCNJL, CD44, CDC42EP4, CDK14, CDK18, CDKN2B, CEBPD, CHPF2, CLSTN1, CLU, CLUH,
CNOT12, CNTFR, COL15A1, COL26A1, COL5A1, CRABP2, CUL7, DHCR24, DKK1, DKK3, DNM1, DOCK6, DPYSL4, EEF1A2, EGLN3, EGR1, EGR3, EIF4G1, ELFN2, EMC6, EPHB6, EPHX1, EPPK1, ERCC2, ERMP1,
ETFB, EVI5L, FAM171A2, FAM53B, FAM78A, FASN, FBN1, FGFR3, FKBP4, FLNC, FMNL3, FOS, FOSB, FOSL1, FOXO4, FOXP4, FURIN, G3BP2, GADD45B, GANAB, GAS6, GLP2R, GNAO1, GPC1, GPR153,
GRIN2D, GYS1, H2AC13, H2AJ, HABP4, HMOX1, HOXB6, HR, HRCT1, HSPA1A, HSPA1B, HSPA8, HSPB1, HSPB8, ID3, IER2, IER5L, IGFBP3, JUN, JUNB, KDM6B, KLF2, KRT13, KRT8, LAMC3,
LBH, LINC03124, LPCAT1, LRFN1, LRP1, LTBR, LYPD1, LZTS2, MAPT, MARCKS, MATK, ME1, MEX3D, MICAL2, MIR1915HG, MMP17, MMP24, MOV10, MSN, MT1X, MTA1, MTSS2, NACC2, NCS1, NGEF,
NISCH, NKX2-1, NLRP1, NOMO3, NOTCH1, NR4A1, NUPR1, OGFR, OLFM2, OPN3, P3H1, P4HA2, P4HA3, PADI1, PANX2, PCDH1, PCNX3, PDIA4, PDXK, PFKFB4, PHOSPHO1, PITX1, PITX3, PLCB3, PLCG2,
PLEKHA6, PLOD1, PLPPR3, PMEPA1, PODXL2, PPP1R13L, PPP1R14B, PPP1R3G, PPP1R9B, PPP6R2, PRDX4, PTK2B, PTPRU, RAB11FIP3, RASA3, RASL11A, RCOR2, RIPK4, RP11-544M22.13, RP11-977G19.10, RP5-1022E24.6, RP5-850E9.3, RUBCN, RUSC2, SAMD11,
SCIN, SERINC5, SERPINB5, SH3BP5L, SLC25A20, SLC29A4, SLC6A8, SMAD6, SNRNP70, SPINDOC, SPTBN2, SSX2, ST6GALNAC4, STEAP3, TBC1D16, TCF3, TESK1, TEX19, TFAP2C, TGFB1, TGFBI, TJP3, TMEM132A, TMEM45B, TNS3,
TPCN1, TPM4, TRIB1, TRIM16, TRIM16L, TUBA1A, TUBA4A, TYRO3, UBE2O, ULK1, UNC13B, UNKL, VGLL4, VIPR1, VOPP1, WDR1, ZBTB5, ZCCHC3, ZDHHC16, ZFP36, ZNF467, ZNF488, ZNF503, ZNF703, ZNF76
